Set: AFF1
Organism: Homo sapiens
Source: Harmonizome dataset LINCS L1000 CMAP CRISPR Knockout Consensus Signatures
Set type: gene perturbation
Association: gene-gene associations by differential expression of gene A following perturbation of gene B
Measurement: gene expression by L1000 assay
AF4/FMR2 family, member 1.  (NCBI Entrez Gene Database, 4299)
Link: https://ncbi.nlm.nih.gov/gene/4299

Increased expression (249):
XPO7, MBOAT7, GRB7, DEFB1, DAXX, CYP4B1, SLC22A4, OXTR, GBP2, BHLHE41, PDE4B, IFIT1, CXCL8, LAMP3, ZNF395, MYO1C, HSPD1, SLC39A8, IMPDH2, COG7, PTHLH, ALDH5A1, ERAP2, NEBL, MNAT1,
LMO2, RNASET2, ABCG2, AUTS2, PCDH9, PRNP, ITM2C, MAGEA3, OAS2, NOLC1, PADI2, SORL1, IFIT3, TNFAIP3, FAR2, OAS3, TAP1, IFI27, TREM1, SP110, RBBP4, ATIC, ANXA1, EXOC5, SSBP2,
DCTN4, HCRT, LIMCH1, MBD1, SPARC, KCNJ15, ABHD5, EIF2S3, TRIM14, LRRFIP1, RIGI, SCGB1A1, CLDN8, ATP5MC2, RGCC, MX2, CHN1, TRIM22, PRKCA, HAL, TOMM20, CAST, CTTN, CTSS, RSL1D1,
AQP3, PDZD2, LINC00623, PLK1, RAPGEF5, GAB2, SNAP25, MUC16, PGAP3, MX1, C8orf33, EIF5, TAF9B, LRP4, SLC7A11, PBX3, MME, EDN3, HSP90AB1, IFI16, GNA13, MAB21L2, MCL1, UBE2H, AATF,
HSP90AA1, PTPRZ1, TSPAN3, OLFM1, ALCAM, UFC1, PRAME, IFI44L, FAM107A, SET, MARCKS, ISG20, BLTP2, BPHL, SMARCC1, GRAMD2B, TRIM29, ANOS1, IQCK, DIRAS3, SPRR3, CHEK1, VWF, HSPA2, ADAM10,
IVNS1ABP, BCAT1, MMP10, RCAN1, DOCK4, OAS1, RFC2, ACKR3, TNFRSF10B, HIP1, DNAJC6, TAPBP, HSPA8, XRCC5, OGA, TLR2, PBK, PEBP1, HLA-DRA, KLF6, FXR1, IFITM1, DDX11, TFAP2C, NOD2,
GTF2H2B, SLC25A37, TUBB2B, NT5E, REEP5, NAP1L1, FKBP5, FGF1, NUDT21, PRKCH, ISG15, TMEM140, NBN, AFF1, SEMA5A, SLC12A2, CX3CR1, TDP1, GPM6A, TCTA, BRCA1, SH3BP5, PKP4, ASXL2, MAL,
TARBP1, HOMER1, LAGE3, BSDC1, DDB2, RBM34, STC1, ASAP1, STAP2, AIM2, PDE4D, CDC42SE1, MACF1, ECPAS, PHIP, ZYX, CCL14, CHMP2A, UBFD1, HSP90B2P, ACOT7, CRABP1, GABPB1, MYH10, MFAP3L,
FCGR3B, DAZAP2, SMARCE1, CARMIL1, FEZ1, RBMX, PQBP1, ATP6V1B2, TRIM38, CHST11, CANX, LITAF, MMP3, RSAD2, FLT3, AZIN1, SYT1, ROBO1, UQCRC2, ACTA2, CHGB, BLMH, TRIP13, AQP1, MNDA,
LARP1, BMP6, NCOA3, COPA, BCAS1, MAGEA12, SEC14L1, RNF19A, SEPTIN8, OPTN, IK, CDK5R1, GART, PLAUR, EPRS1, EMC2, SNAPC3, LASP1, OGDHL, HMGA1, IGF2BP2, TRIM36, THBD, DDR2

Decreased expression (249):
LTF, TPSAB1, H1-0, AZGP1, GPX3, CILP, SERPINE2, ALDH3A2, TMSB15A, POLR2D, ALDH2, SERPINB5, FST, OLFM4, PCP4, CHI3L1, PHACTR2, APOA1, RUFY3, COL6A2, PLOD2, APOB, AKR1C3, DNAJA3, JCHAIN,
GSTA1, GLS, PLA2G2A, HES1, LEF1, IGFBP5, CKM, COMP, CCL19, G0S2, CST3, EFNB2, LCN2, TIMP3, PDLIM5, ASPN, TGFB1, COQ8A, NMU, TACSTD2, PDLIM3, LOXL1, TMEM158, ALDH1A1, CCNG2,
RTN2, ZBTB18, PRSS3, NUSAP1, TFF2, LSR, NPY, DCK, MMP7, ADIPOQ, CA3, SC5D, HPGD, THAP12, PTP4A3, LGR4, LSP1, DYNLL1, ALDH3A1, SPINK1, FHL1, MPC2, TGFBI, NPTN, CRISP3,
DES, FGG, P3H2, PLIN2, EPHX1, VCAM1, H1-10, REG1A, TTN, CDK2AP1, TM4SF1, TNNI2, MYL2, GNG10, AKR1B10, RNF128, PMP22, ELN, CDC20, PLAAT3, PLXNC1, AFP, GAS1, TMEM126B, EML3,
APOA2, TAX1BP3, TM7SF2, KLHL41, KRT19, C1R, YTHDF1, MFAP5, DUOX2, TAGLN, ACTA1, AKR1C2, WTAP, GKN1, JAG1, THBS4, TSPAN6, AGT, CENPT, LGR5, SFRP4, FABP4, CTSH, AGR2, SFN,
SNCA, SMPDL3A, CYB5A, GNAS, GJA1, ITGAE, SERPINF1, CLEC10A, TSPAN13, DCT, XYLT1, MEIS2, PLIN1, CXCL14, NPM3, AKT1, PPL, ALB, AMDHD2, ANGPTL2, TMEM14A, MYH2, TMEM165, AKR1C1, GEM,
ABHD17A, SEC23A, UBL3, ACSL4, MAD2L1, ENC1, NFATC3, ABCC3, ANKRD10, SPTSSA, ACTN1, STK26, RAD23B, IL18, LYZ, SCN3A, BAD, ACTN4, DBF4, TGFB1I1, SCGB1D2, CTSV, HAUS3, MAPK6, H1-2,
CAMP, EREG, PGC, GSTA4, TM4SF4, ABAT, ADH1B, TRIM37, SUB1, PTGER3, RAP2A, CEACAM8, DEFA4, ABCD3, PKM, TMEM70, CPVL, REG3A, GRB14, PPP1R3C, DSP, CREG1, AHSG, CKS2, EXT1,
ANPEP, CHKB, AGPAT2, ACADVL, CNN3, SLN, PERP, GTF2A2, TBC1D9, ITGA7, LRRC40, GNG12, ANXA10, SULT1C2, UGDH, CAPZA2, EDRF1, EFHD2, NUCB1, SMAD7, RP2, MTA1, MB, IGFBP2, DPT,
TMEM38B, SLCO4A1, CDK11A, APMAP, RAPSN, MICU2, GADD45G, CASP3, MFGE8, RFK, SLC47A1, CAMK1, PLAAT1, HOPX, CCDC92, TCN1, RHOD, SMPX, PTK2B, GALE, DCN, ANXA5, ASPH, ADAM9
